Set: MET KNOCKOUT MOUSE GSE4451 SAMPLE 2003
Species: Mus musculus
Database: KEA3, kinase perturbations GEO library
Content: genes that change after a single kinase is perturbed (GEO study)

Genes (284):
Fabp5, Samsn1, Tbc1d5, Mrto4, Snn, Nasp, Rdh10, Panx3, Pdgfrl, N4bp1, Sike1, Ccdc137, Snord3a, Smtnl1, Lin9, Vps37b, Btc, 4933423N03Rik, Gjc2, Abcg8, Acvr1, Alyref, Stat4, Wsb1, Duxf3,
Fhl2, Rag1, Ppig, Nipal1, Scn1b, 1700099I09Rik, Ten1, Klf9, Rab12, Nrp2, Fam117b, Slc25a35, Bzw2, Cth, Wdr31, Tubb6, Cars1, Sparc, Gldc, Mt1, Guca2b, Mrgpre, 2810032G03Rik, Xlr4c, Slc25a13,
Lce1m, 4930449E18Rik, Enpp3, Myt1l, Atp1a2, Umod, Tmem41b, Med28, Or10p22, Gng10, 1700016K05Rik, Sdr39u1, S100a6, D730001M18Rik, 4930500A05Rik, Spp1, Krt12, Ccnc, Ddit4, Slc25a37, Sphk2, Dennd1c, Zmynd8, Ca13, Defb29,
Aqp1, 1700010L13Rik, B4galt1, Tardbp, 1700057D03Rik, Calm1, Mia3, Hgsnat, 1700008C04Rik, Cers5, 1700108I11Rik, 1700100I10Rik, Plet1, Ggct, Fam13c, Cldn3, 8430437N05Rik, Rpl13a, Slc68a2, Sfxn3, Epg5, Plaur, C030013G03Rik, Etfdh, Lrrc8d,
Spem1, Slc29a1, Polr2i, 1600017P15Rik, 2810017D21Rik, Gzmn, Thbs4, 8430423G03Rik, Tnfrsf22, B230207M22Rik, Msmo1, Ints13, Sec24b, Mtx1, Smad4, Mgat5, Stx17, Gprasp1, Map4k5, 4930432F03Rik, 1700025C18Rik, Nat8f1, Myo1c, Ccr1, Smox,
Mcm3, Hsd17b6, Ift74, Rab15, Usp46os2, Rab31, Hdac1, Glycam1, Krtcap3, 4933436F18Rik, 6030460B20Rik, 3300005D01Rik, Enkur, Rad54l2, Cfl1, Msmb, Fbxo5, Rhod, Ogfod3, Klhdc4, Bnipl, Pold1, Gm16867, Ddx59, Ptges2,
5730420F10Rik, Dut, Bbs10, 1700003F12Rik, Gys1, Gramd2b, Denr, Xrcc5, Elapor1, Clic1, Nucleolin, 4930520E11Rik, 4930545E07Rik, Tmem68, Btg1, Col26a1, 4933408A14Rik, Gbp2, Ogfr, Slc25a24, Sh3glb1, Preb, Ddx39b, Epha2, Rap1gapos,
Cck, Avp, Nemf, Smyd5, F11, Xirp2, Eif4ebp1, Spa17, Ciao2b, Gpaa1, Fgd6, Mtpn, Ifit2, Gpalpp1, Rtn4, Lrrc4, Ctbp2, Tiparp, Nck2, Mtx3, Igdcc4, Pfdn1, Gstm4, G0s2, Snhg3,
Apbb2, Acsm3, Hmga1, Lxn, Sult1e1, 1700015P03Rik, Itgav, Txndc16, Rangrf, Thoc5, 5830411K02Rik, Tex101, Csmd2os, Eaf1, Siglec1, Akr1b1, Clcnka, Zc3h12a, Snord13, B430319H21Rik, Ube2j1, Inpp5k, Airn, Mrps22, Pkmyt1,
Vegfa, Frrs1, Bcl11a, Rnf34, Katnb1, 3110068A07RIK, Khsrp, Spn, 2310043L19Rik, Ndrg1, Eif2s3x-ps1, Morc2a, Ppp1r10, Stpg3, Atp6v0b, Rnf19b, Ak8, Kpnb1, Ccng2, Igsf8, Alyref2, Aig1, Cimap1a, Itga3, Btbd7,
Kdm5c, Dhx58, Tcim, Med29, Ksr1, Ptprn2, Pira1, Slc4a1ap, Tdg, Las1l, Msantd4, Snrpd2, Pmepa1, 8430418B16Rik, Krt7, Erg, H13, Nfatc3, 4930455M05Rik, Krt8, Acot7, Dnase1l3, Tbc1d1, Mtap, Tubb3,
Ska1, Kif14, Ggh, Sdad1, Immp2l, Man2c1os, Kdm5b, Cln3, Arpc1b
